# Tirabrutinib (hydrochloride)_NCI-H1573

Organism: Homo sapiens
Source: Harmonizome dataset Tahoe Therapeutics Tahoe 100M Perturbation Atlas
Set type: drug perturbation
Association: gene-drug perturbation associations by differential expression of gene following drug perturbation
Measurement: gene expression by RNA-seq

Tirabrutinib (hydrochloride) perturbation in NCI-H1573 cell line (Tahoe Therapeutics)

Increased expression (100):
- FTH1 (ferritin heavy chain 1)
- CES1 (carboxylesterase 1)
- NDRG1 (N-myc downstream regulated 1)
- SLTM (SAFB like transcription modulator)
- GNPDA1 (glucosamine-6-phosphate deaminase 1)
- EEF2 (eukaryotic translation elongation factor 2)
- PLEC (plectin)
- GPRC5A (G protein-coupled receptor class C group 5 member A)
- MYH9 (myosin heavy chain 9)
- SOD2 (superoxide dismutase 2)
- ARIH1 (ariadne RBR E3 ubiquitin protein ligase 1)
- ERRFI1 (ERBB receptor feedback inhibitor 1)
- FAM13A (family with sequence similarity 13 member A)
- KRT18 (keratin 18)
- BNIP3L (BCL2 interacting protein 3 like)
- INTS6 (integrator complex subunit 6)
- EIF4A2 (eukaryotic translation initiation factor 4A2)
- ARRDC3 (arrestin domain containing 3)
- LOC112694756 (uncharaterized LOC112694756)
- DSCAM (DS cell adhesion molecule)
- HOOK2 (hook microtubule tethering protein 2)
- HOMER1 (homer scaffold protein 1)
- GBE1 (1,4-alpha-glucan branching enzyme 1)
- PPP1R15A (protein phosphatase 1 regulatory subunit 15A)
- TNIP1 (TNFAIP3 interacting protein 1)
- MCL1 (MCL1 apoptosis regulator, BCL2 family member)
- SAMD4A (sterile alpha motif domain containing 4A)
- EGFR (epidermal growth factor receptor)
- ANXA1 (annexin A1)
- ANO6 (anoctamin 6)
- FOS (Fos proto-oncogene, AP-1 transcription factor subunit)
- PDLIM5 (PDZ and LIM domain 5)
- SLC2A1 (solute carrier family 2 member 1)
- DSPP (dentin sialophosphoprotein)
- ANXA2 (annexin A2)
- BRD2 (bromodomain containing 2)
- EZR (ezrin)
- BHLHE40 (basic helix-loop-helix family member e40)
- ZNF638 (zinc finger protein 638)
- APLP2 (amyloid beta precursor like protein 2)
- FOSB (FosB proto-oncogene, AP-1 transcription factor subunit)
- P4HB (prolyl 4-hydroxylase subunit beta)
- FHIP1A (FHF complex subunit HOOK interacting protein 1A)
- SPAG9 (sperm associated antigen 9)
- HDLBP (high density lipoprotein binding protein)
- SEC31A (SEC31 homolog A, COPII component)
- HSPA8 (heat shock protein family A (Hsp70) member 8)
- LAMB3 (laminin subunit beta 3)
- P4HA1 (prolyl 4-hydroxylase subunit alpha 1)
- LMO7 (LIM domain 7)
- PAPOLA (poly(A) polymerase alpha)
- NGLY1 (N-glycanase 1)
- NR4A3 (nuclear receptor subfamily 4 group A member 3)
- GOLGB1 (golgin B1)
- DHFR (dihydrofolate reductase)
- HIVEP2 (HIVEP zinc finger 2)
- JUN (Jun proto-oncogene, AP-1 transcription factor subunit)
- AHNAK (AHNAK nucleoprotein)
- VEGFA (vascular endothelial growth factor A)
- MYO5B (myosin VB)
- SMAD3 (SMAD family member 3)
- MSN (moesin)
- NSUN6 (NOP2/Sun RNA methyltransferase 6)
- PKM (pyruvate kinase M1/2)
- EGLN1 (egl-9 family hypoxia inducible factor 1)
- PYGL (glycogen phosphorylase L)
- RPS4X (ribosomal protein S4 X-linked)
- ITGB4 (integrin subunit beta 4)
- ARF4 (ARF GTPase 4)
- TUFT1 (tuftelin 1)
- ELL2 (elongation factor for RNA polymerase II 2)
- ATP11A (ATPase phospholipid transporting 11A)
- PFKFB3 (6-phosphofructo-2-kinase/fructose-2,6-biphosphatase 3)
- FNIP1 (folliculin interacting protein 1)
- EMP1 (epithelial membrane protein 1)
- RPL3 (ribosomal protein L3)
- FZR1 (fizzy and cell division cycle 20 related 1)
- HSP90AB1 (heat shock protein 90 alpha family class B member 1)
- ZSWIM6 (zinc finger SWIM-type containing 6)
- FLNA (filamin A)
- ATP1A4 (ATPase Na+/K+ transporting subunit alpha 4)
- TSC22D2 (TSC22 domain family member 2)
- SLCO4A1 (solute carrier organic anion transporter family member 4A1)
- ZC3H11A (zinc finger CCCH-type containing 11A)
- CD55 (CD55 molecule (Cromer blood group))
- ASPH (aspartate beta-hydroxylase)
- MGAT5 (alpha-1,6-mannosylglycoprotein 6-beta-N-acetylglucosaminyltransferase)
- F11R (F11 receptor)
- ARCN1 (archain 1 coat protein complex I subunit delta)
- HUWE1 (HECT, UBA and WWE domain containing E3 ubiquitin protein ligase 1)
- VMP1 (vacuole membrane protein 1)
- NR4A1 (nuclear receptor subfamily 4 group A member 1)
- DYNC1H1 (dynein cytoplasmic 1 heavy chain 1)
- DNAJC3 (DnaJ heat shock protein family (Hsp40) member C3)
- EGLN3 (egl-9 family hypoxia inducible factor 3)
- EGR1 (early growth response 1)
- BACE2 (beta-secretase 2)
- AGO2 (argonaute RISC catalytic component 2)
- NFKBIA (NFKB inhibitor alpha)
- CNOT1 (CCR4-NOT transcription complex subunit 1)

Decreased expression (100):
- TMSB10 (thymosin beta 10)
- GAPDH (glyceraldehyde-3-phosphate dehydrogenase)
- TXNRD1 (thioredoxin reductase 1)
- HSP90B1 (heat shock protein 90 beta family member 1)
- MT2A (metallothionein 2A)
- LRP1B (LDL receptor related protein 1B)
- PTMA (prothymosin alpha)
- FTL (ferritin light chain)
- RPL35A (ribosomal protein L35a)
- CYP24A1 (cytochrome P450 family 24 subfamily A member 1)
- SEC61G (SEC61 translocon subunit gamma)
- RPLP1 (ribosomal protein lateral stalk subunit P1)
- OSMR (oncostatin M receptor)
- TPT1 (tumor protein, translationally-controlled 1)
- S100A10 (S100 calcium binding protein A10)
- NAMPT (nicotinamide phosphoribosyltransferase)
- RPS24 (ribosomal protein S24)
- HSPA5 (heat shock protein family A (Hsp70) member 5)
- PTGS2 (prostaglandin-endoperoxide synthase 2)
- GRAMD1B (GRAM domain containing 1B)
- H1-0 (H1.0 linker histone)
- NFE2L2 (NFE2 like bZIP transcription factor 2)
- ERO1A (endoplasmic reticulum oxidoreductase 1 alpha)
- RPL34 (ribosomal protein L34)
- RPS25 (ribosomal protein S25)
- STAT1 (signal transducer and activator of transcription 1)
- AKR1C1 (aldo-keto reductase family 1 member C1)
- RAP1B (RAP1B, member of RAS oncogene family)
- RPS8 (ribosomal protein S8)
- PTPN12 (protein tyrosine phosphatase non-receptor type 12)
- CAV1 (caveolin 1)
- CST3 (cystatin C)
- RPS6 (ribosomal protein S6)
- RAB10 (RAB10, member RAS oncogene family)
- RICTOR (RPTOR independent companion of MTOR complex 2)
- CEACAM6 (CEA cell adhesion molecule 6)
- S100A9 (S100 calcium binding protein A9)
- IER3 (immediate early response 3)
- WSB1 (WD repeat and SOCS box containing 1)
- ZMYND8 (zinc finger MYND-type containing 8)
- ANKRD12 (ankyrin repeat domain 12)
- RPL37A (ribosomal protein L37a)
- TMEM165 (transmembrane protein 165)
- IFI6 (interferon alpha inducible protein 6)
- SLC7A11 (solute carrier family 7 member 11)
- UVRAG (UV radiation resistance associated)
- KRT7 (keratin 7)
- RPL12 (ribosomal protein L12)
- COXFA4L3 (cytochrome c oxidase associated subunit FA4L3)
- RPS3 (ribosomal protein S3)
- RPLP0 (ribosomal protein lateral stalk subunit P0)
- CSTB (cystatin B)
- TRIM56 (tripartite motif containing 56)
- DDX17 (DEAD-box helicase 17)
- LANCL2 (LanC like glutathione S-transferase 2)
- RPS21 (ribosomal protein S21)
- ACSL3 (acyl-CoA synthetase long chain family member 3)
- SEMA4B (semaphorin 4B)
- ARHGAP32 (Rho GTPase activating protein 32)
- MT1X (metallothionein 1X)
- RPS23 (ribosomal protein S23)
- SMURF1 (SMAD specific E3 ubiquitin protein ligase 1)
- PGK1 (phosphoglycerate kinase 1)
- RAB27B (RAB27B, member RAS oncogene family)
- BTG1 (BTG anti-proliferation factor 1)
- PRRC2C (proline rich coiled-coil 2C)
- RPL31 (ribosomal protein L31)
- UBE2D3 (ubiquitin conjugating enzyme E2 D3)
- B2M (beta-2-microglobulin)
- ACTG1 (actin gamma 1)
- S100A11 (S100 calcium binding protein A11)
- RPS19 (ribosomal protein S19)
- RPL36A (ribosomal protein L36a)
- KTN1 (kinectin 1)
- PDIA3 (protein disulfide isomerase family A member 3)
- RPS29 (ribosomal protein S29)
- S100P (S100 calcium binding protein P)
- RBM39 (RNA binding motif protein 39)
- RPS14 (ribosomal protein S14)
- LAMA4 (laminin subunit alpha 4)
- RNF145 (ring finger protein 145)
- MGST1 (microsomal glutathione S-transferase 1)
- MYL12A (myosin light chain 12A)
- YWHAB (tyrosine 3-monooxygenase/tryptophan 5-monooxygenase activation protein beta)
- TOP1 (DNA topoisomerase I)
- RPLP2 (ribosomal protein lateral stalk subunit P2)
- NT5C2 (5'-nucleotidase, cytosolic II)
- ARPC2 (actin related protein 2/3 complex subunit 2)
- GNAS (GNAS complex locus)
- RPS27A (ribosomal protein S27a)
- TMEM87A (transmembrane protein 87A)
- RPL37 (ribosomal protein L37)
- RNF213 (ring finger protein 213)
- CD163L1 (CD163 molecule like 1)
- S100A6 (S100 calcium binding protein A6)
- RAB1A (RAB1A, member RAS oncogene family)
- SEPTIN2 (septin 2)
- RPL23 (ribosomal protein L23)
- CEACAM5 (CEA cell adhesion molecule 5)
- KPNB1 (karyopherin subunit beta 1)
